Organism: Homo sapiens
Source: Harmonizome dataset CM4AI KOLF21J CRISPRi Gene Perturbation Atlas
Set type: gene perturbation
Association: gene-gene perturbation associations by differential expression of gene A following perturbation of gene B
Measurement: gene expression by RNA-seq

Increased expression (268):
MEP1B PRICKLE4 TMEM176A TNFSF14 TNFSF15 OR10A5 CDKN2B LRRC52 ASB17 RSPO3 SCNN1G ADAD2 GNLY ADGRE3 CTRC PDILT PIGZ XPNPEP2 PLEKHG7 RASL10A CLEC12A DNAJC5G ZNF492 MS4A4A GPR55
GPR52 MYOM3 GIMAP5 PRG2 ANKRD30A GALNT5 CHRDL2 GPRC5A ANGPTL6 CCDC166 CIB4 FOXP3 TSKS TICAM1 FXYD2 SNAI2 LEP HCRTR2 ADGB PTGER4 KCNE1 SOWAHB S100A9 LRRC63 MPO
LVRN ZNF804B ADPRHL1 SLC51B SPATA31H1 TEX55 CATSPERZ DNAI7 HTD2 IRAG2 OTOF MCHR2 AVPR1B VN1R1 BNC1 FIMP1 PPDPFL MEIOSIN CFAP107 CIMIP4 SPEGNB LRRC8C-DT CPNE8-AS1 C17orf114 C1orf232
C8orf90 CD8B2 H4C12 TMEM238L GLYATL1B TAF9B TMPRSS4 PIWIL3 SH3TC1 ZNF575 ZIC4 CATSPER3 NXPE2 DEFB1 TMIE ELAVL4 HHEX LBHD1 CLDN22 TACR2 C7 SERPINA7 ARMCX5-GPRASP2 SMTNL1 TBX10
RNF183 IL16 ASIC4 COX8C GPR83 LRRC73 LRRC71 TBX21 BPIFB4 VWA3B TEX19 DHH AKR1B15 KCNK7 CER1 TMEM132E CCL25 CCL24 A3GALT2 RAB40AL PLA1A CHRNA6 SAMD7 MBOAT4 GOLGA8M
HTR2A SHOX2 CT55 GPR119 EMX2 SMIM23 ANKRD65 ADAM2 CXCR2 OR9A4 AQP8 BTNL8 THTPA CALHM3 KLHL6 GPR18 CST1 SLC52A1 TDRD10 MAB21L3 BAHCC1 ITGB2 SIGLEC15 CHAD ROS1
IGIP ABCA10 FOXF1 NUTM2B POU4F1 POTEF OPTC CYP4A22 PCDHAC2 ZNF534 GLT6D1 CNGB1 CARD9 EOMES DRC7 APOL3 CLEC4M LY6G6D DMBT1 DNAJC22 OTOP2 IL12A FOSB NOBOX VAV1
ZNF479 MC5R CD28 GBA3 C5AR1 CFAP126 CARNS1 ABHD16A ESRRB STARD5 PROKR2 ABCA13 ELMOD3 NDRG3 RC3H1 SDCCAG8 FZD6 HSD17B12 APOBEC2 LOC124903233 DHRS9 CPHXL2 NFS1 SNIP1 FER
MDN1 EIF3G CCM2 EPHA6 BOLA3 OXSR1 FBXO44 EXTL3 DDIAS CCDC50 FAM78A TTPA GABRB1 BEAN1 HPS4 SGMS2 SEPTIN12 LMX1A BIK VWA3A GDPGP1 SKIC3 STMN2 MRPS6 H4C2
CFAP54 CCDC121 MID1 PCDHB10 SYPL2 KRTAP5-11 LRRTM1 AKTIP IFT172 RGS16 EXOSC4 PTDSS1 DOCK11 IKBKB HLCS RIPOR1 MIPEP ZNF486 HMGCS1 SUGP1 PKP4 AARSD1 DZIP1L CHID1 OOEP
STARD3NL ARMCX1 BNIP2 FEM1A URI1 U2AF2 SENP2 SZT2 MPHOSPH9 TSLIG3A SEPTIN11 BRMS1L LRRN1 MYO1D APH1B AMY2B HUNK DOCK2

Decreased expression (110):
- FGF9 (fibroblast growth factor 9)
- AZIN2 (antizyme inhibitor 2)
- ANKRD62 (ankyrin repeat domain 62)
- LIG4 (DNA ligase 4)
- HGD (homogentisate 1,2-dioxygenase)
- PROKR1 (prokineticin receptor 1)
- FGF20 (fibroblast growth factor 20)
- SERPINE3 (serpin family E member 3)
- SLC14A1 (solute carrier family 14 member 1 (Kidd blood group))
- DUSP10 (dual specificity phosphatase 10)
- HSBP1L1 (heat shock factor binding protein 1 like 1)
- GUCY2F (guanylate cyclase 2F, retinal)
- EVPL (envoplakin)
- RNF39 (ring finger protein 39)
- TMC8 (transmembrane channel like 8)
- ACOT12 (acyl-CoA thioesterase 12)
- KCNH1 (potassium voltage-gated channel subfamily H member 1)
- DISP2 (dispatched RND transporter family member 2)
- CD86 (CD86 molecule)
- TRPM2 (transient receptor potential cation channel subfamily M member 2)
- EDN1 (endothelin 1)
- CLDN34 (claudin 34)
- KCNA7 (potassium voltage-gated channel subfamily A member 7)
- SLC2A2 (solute carrier family 2 member 2)
- C4orf50 (chromosome 4 open reading frame 50)
- RTL5 (retrotransposon Gag like 5)
- FOXK1 (forkhead box K1)
- TMEM179 (transmembrane protein 179)
- C1QTNF3 (C1q and TNF related 3)
- LOC124902436 (talanin)
- RLN1 (relaxin 1)
- ENPP3 (ectonucleotide pyrophosphatase/phosphodiesterase 3)
- CCDC13 (coiled-coil domain containing 13)
- CAGE1 (cancer antigen 1)
- DRD2 (dopamine receptor D2)
- TNFRSF19 (TNF receptor superfamily member 19)
- VWA7 (von Willebrand factor A domain containing 7)
- GPR146 (G protein-coupled receptor 146)
- PLAC8 (placenta associated 8)
- ELL3 (elongation factor for RNA polymerase II 3)
- ENPP4 (ectonucleotide pyrophosphatase/phosphodiesterase 4)
- PLEKHA7 (pleckstrin homology domain containing A7)
- PORCN (porcupine O-acyltransferase)
- NAA80 (N-alpha-acetyltransferase 80, NatH catalytic subunit)
- BIRC2 (baculoviral IAP repeat containing 2)
- RARRES2 (retinoic acid receptor responder 2)
- AGAP5 (ArfGAP with GTPase domain, ankyrin repeat and PH domain 5)
- ARAP2 (ArfGAP with RhoGAP domain, ankyrin repeat and PH domain 2)
- FAM168B (family with sequence similarity 168 member B)
- PNPLA7 (patatin like domain 7, lysophospholipase)
- SYNGAP1 (synaptic Ras GTPase activating protein 1)
- FLNA (filamin A)
- PSME1 (proteasome activator subunit 1)
- COPS8 (COP9 signalosome subunit 8)
- NBPF20 (NBPF member 20)
- IFIH1 (interferon induced with helicase C domain 1)
- SORL1 (sortilin related receptor 1)
- CEP104 (centrosomal protein 104)
- STAG2 (STAG2 cohesin complex component)
- LPIN2 (lipin 2)
- RAB27A (RAB27A, member RAS oncogene family)
- REDIC1 (regulator of DNA class I crossover intermediates 1)
- NT5DC1 (5'-nucleotidase domain containing 1)
- BRD10 (bromodomain containing 10)
- HERPUD2 (HERPUD family member 2)
- CD70 (CD70 molecule)
- ZNF471 (zinc finger protein 471)
- CCDC183 (coiled-coil domain containing 183)
- TCEA1 (transcription elongation factor A1)
- G6PD (glucose-6-phosphate dehydrogenase)
- RTRAF (RNA transcription, translation and transport factor)
- LRRC8D (leucine rich repeat containing 8 VRAC subunit D)
- GORAB (golgin, RAB6 interacting)
- INO80C (INO80 complex subunit C)
- PIWIL2 (piwi like RNA-mediated gene silencing 2)
- PLD6 (phospholipase D family member 6)
- EMILIN2 (elastin microfibril interfacer 2)
- GLDN (gliomedin)
- AKAP3 (A-kinase anchoring protein 3)
- LYG2 (lysozyme g2)
- ST3GAL2 (ST3 beta-galactoside alpha-2,3-sialyltransferase 2)
- FAM50A (family with sequence similarity 50 member A)
- ZNF337 (zinc finger protein 337)
- MYO15B (myosin XVB)
- CCN1 (cellular communication network factor 1)
- ELF2 (E74 like ETS transcription factor 2)
- ABCB7 (ATP binding cassette subfamily B member 7)
- TPH2 (tryptophan hydroxylase 2)
- EXOSC6 (exosome component 6)
- MRPL30 (mitochondrial ribosomal protein L30)
- INKA1 (inka box actin regulator 1)
- BST2 (bone marrow stromal cell antigen 2)
- GPRASP1 (G protein-coupled receptor associated sorting protein 1)
- RRAGD (Ras related GTP binding D)
- B2M (beta-2-microglobulin)
- STAC (SH3 and cysteine rich domain)
- EMG1 (EMG1 N1-specific pseudouridine methyltransferase)
- IMP4 (IMP U3 small nucleolar ribonucleoprotein 4)
- KIN (Kin17 DNA and RNA binding protein)
- SLC8B1 (solute carrier family 8 member B1)
- FBXO38 (F-box protein 38)
- ENDOD1 (endonuclease domain containing 1)
- SNX9 (sorting nexin 9)
- MTMR10 (myotubularin related protein 10)
- PAFAH1B2 (platelet activating factor acetylhydrolase 1b catalytic subunit 2)
- ANXA4 (annexin A4)
- MED1 (mediator complex subunit 1)
- IGHMBP2 (immunoglobulin mu DNA binding protein 2)
- RAB3IP (RAB3A interacting protein)
- GSE1 (Gse1 coiled-coil protein)

Set: IRF2
interferon regulatory factor 2. IRF2 encodes interferon regulatory factor 2, a member of the interferon regulatory transcription factor (IRF) family. IRF2 competitively inhibits the IRF1-mediated transcriptional activation of interferons alpha and beta, and presumably other genes that employ IRF1 for transcription activation. However, IRF2 also functions as a transcriptional activator of histone H4. [provided by RefSeq, Jul 2008] (NCBI Entrez Gene Database, 3660)
